Gene set: CPC006 SW948 6H-geldanamycin-10.0
Species: Homo sapiens
Database: Enrichr library LINCS L1000 Chem Pert
Set type: genes differentially expressed after treatment with a drug or compound
Resource: https://clue.io/

Up-regulated or higher (47):
- ACSL5 (acyl-CoA synthetase long chain family member 5)
- AFP (alpha fetoprotein)
- AHCYL2 (adenosylhomocysteinase like 2)
- ASF1A (anti-silencing function 1A histone chaperone)
- AURKA (aurora kinase A)
- CASP10 (caspase 10)
- CCKBR (cholecystokinin B receptor)
- CD40 (CD40 molecule)
- CGREF1 (cell growth regulator with EF-hand domain 1)
- CH25H (cholesterol 25-hydroxylase)
- CTBP2 (C-terminal binding protein 2)
- DECR2 (2,4-dienoyl-CoA reductase 2)
- DEFB1 (defensin beta 1)
- DENR (density regulated re-initiation and release factor)
- DICER1 (dicer 1, ribonuclease III)
- EPN2 (epsin 2)
- G6PC2 (glucose-6-phosphatase catalytic subunit 2)
- HSP90B1 (heat shock protein 90 beta family member 1)
- IER3IP1 (immediate early response 3 interacting protein 1)
- IFI44L (interferon induced protein 44 like)
- IL17RC (interleukin 17 receptor C)
- IL22RA1 (interleukin 22 receptor subunit alpha 1)
- KNG1 (kininogen 1)
- KRT4 (keratin 4)
- MAP2K2 (mitogen-activated protein kinase kinase 2)
- MEIS3P1 (Meis homeobox 3 pseudogene 1)
- MELK (maternal embryonic leucine zipper kinase)
- NAV2 (neuron navigator 2)
- NBR1 (NBR1 autophagy cargo receptor)
- NCR3 (natural cytotoxicity triggering receptor 3)
- NEMP1 (nuclear envelope integral membrane protein 1)
- NOX4 (NADPH oxidase 4)
- NPRL3 (NPR3 like, GATOR1 complex subunit)
- PHGDH (phosphoglycerate dehydrogenase)
- PKP3 (plakophilin 3)
- PLEKHH3 (pleckstrin homology, MyTH4 and FERM domain containing H3)
- PLS1 (plastin 1)
- POLG2 (DNA polymerase gamma 2, accessory subunit)
- PRKAG2 (protein kinase AMP-activated non-catalytic subunit gamma 2)
- PRR14 (proline rich 14)
- RITA1 (RBPJ interacting and tubulin associated 1)
- RPA2 (replication protein A2)
- SMARCD2 (SWI/SNF related BAF chromatin remodeling complex subunit D2)
- SNCA (synuclein alpha)
- STIMATE (STIM activating enhancer)
- ZNF821 (zinc finger protein 821)
- ZNF83 (zinc finger protein 83)

Down-regulated or lower (43):
A1CF, AGXT, AHNAK, ANXA11, AP3S2, AQP1, ARID5B, ATP6V1C1, AZGP1P1, BDH2, BLTP1, BMP1, BNC2, CARMIL1, CD7, CLDN7, CPNE3, DAG1, DKC1, DNAAF2, EMC7, ERBB3, ERVMER34-1, F7, FAM149B1,
FAM153A, HDGFL3, HLA-DRA, HNRNPL, IPO7, LRP10, MISP, NALF1, NALF2, NOP14-AS1, PHKB, PLXND1, SH3BP5, XBP1, ZSCAN12, ZSCAN16, ZYX, ZZEF1
